BRD-K12384030
Homo sapiens, Harmonizome dataset LINCS L1000 CMAP Chemical Perturbation Consensus Signatures

Set type: small molecule perturbation
Association: gene-small molecule associations by differential expression of gene following small molecule perturbation
Measurement: gene expression by L1000 assay

Increased expression (257):
BTBD8, MMADHC, SFMBT1, STEAP1, CRISP1, DNAJB12, EIF3H, SH3GL2, EDDM3B, FCF1, SPAST, RFPL1S, TIGAR, C17orf75, AP1AR, MORF4L1, DGKB, CMPK1, REEP5, GIN1, SLC8A1, KIAA0408, AGO4, PDSS2, CNIH1,
NUAK1, MTIF2, ANKH, LRRTM4, OBI1, ZNF180, CCDC121, DEK, ERI2, SLC6A1, H2AZ1, MTHFD2L, ACTR2, PDLIM5, PDS5B, NAA50, DEFB126, GPRASP3, OLR1, CHMP3, KCNAB1, STXBP5L, ADAM22, NFYB, ADAM7,
AFDN-DT, NPTN, CILK1, ST8SIA1, MAT2B, MRS2, DLEU1, COQ3, TUBD1, CREBL2, AADAC, WWP1, CA10, PYGO1, SEC23A, MRPL35, ACTR3B, ANAPC10, TRAPPC13, BBIP1, ARF4, B3GALT2, TMX1, STARD7, TAS2R10,
CLEC7A, ARL15, ZNF280D, PUM2, CBFB, PHF14, GRIK2, SV2B, ZMYM1, MED7, CXXC4, ITGA1, TM9SF2, ATRNL1, ZFP37, ABCC8, SGCB, ELSPBP1, ZNF37BP, FZD3, NEK4, N4BP2L2, MAGI1, CDH10, ZNF45,
COQ2, PEX13, MYL12B, GOLPH3, G6PC1, YIPF4, UQCRB, FAM3C, TMEM184C, TDP2, GRM5, ITIH2, ZNF136, LIAS, HAL, PPP2R5C, AAK1, TMEM33, MAGOHB, ARB2A, GPM6A, CDK8, NDST3, ZNF287, CDC73,
PID1, EXOSC8, UBXN2B, KARS1, KCNB1, DNMT3L, CCT6B, C4BPB, ITFG1, NSA2, SERPINA7, SAR1B, DNAJC15, AP5M1, FASTKD3, CACNA2D3, INSM1, ZNF518A, RTF1, PCSK1, GRIK1, PTPN4, GTF2H5, CGGBP1, XPO4,
CYRIB, GTPBP8, OR6A2, ADCYAP1, R3HDM1, MRFAP1L1, ACSL6, HNMT, EDDM3A, SRD5A3, SPATA7, PSMA6, THAP10, GHR, CDH9, TMA16, SLC35A5, SLC30A4, SGCG, ZNF442, RRM2, ARF6, THAP1, NIF3L1, ZNF112,
EBAG9, ZBTB3, NSUN3, FBXO9, PCDHA9, DHPS, GPR85, DCK, ZFP69B, CHRM3, ACP3, ACTR3, DPP8, OMD, PSMA4, ZFP64, BICRAL, ZNF184, ACAT2, PLEK2, PEX5L, HGFAC, SCRN3, HERC2P3, PPARGC1A,
HUS1, ZNF226, ATXN7L1, IRF2, PVT1, CRIPT, PCDHB8, KLHDC8A, ZNF223, CCNI, CEP135, ZNF117, NCALD, NOL4, MAGEA11, MNS1, SCAI, DACH1, GGCX, NSUN6, HAUS3, RAD21, SNX16, CMC2, THBS1,
LBH, FASTKD1, HMGB2, TRAPPC2, NDUFAF7, SNRNP27, HOXA10, POLR2K, ZNF692, LIN7C, EFCAB11, ZNF571, CPS1, EXT1, TVP23B, ZNF214, PUS3, DENND1B, PROZ, EXOG, THNSL1, WDR25, AQP9, PHF20L1, KIF15,
SNRPG, MYT1, PYROXD1, TYW2, TRPS1, KAT2B, KLHL23

Decreased expression (209):
DEFA6, PRKD2, BEX4, CPEB1, FAM50A, ARFIP2, IL3RA, MAP4, MYL6B, MMS19, PDCD11, TBX19, GNL1, VIM, PTPN6, APOE, A4GALT, RAPSN, HLA-B, ECH1, PCBD1, BIN1, SHFL, SLC16A8, MLEC,
PROM1, NIPSNAP1, TUBA4B, MYO15B, CDK18, RBPMS, TCTN2, BIRC7, TRPC4AP, CSF1, NISCH, TAF10, FLAD1, HSPB1, WHRN, PSEN2, SEL1L3, HDAC6, TLX2, BCL2L10, TRPC2, DDAH2, MAG, ABCA3, SIX5,
PLEKHA1, PRKCD, PEX16, MATN1, SREBF2, PRSS12, THEMIS2, EMID1, UBTD1, MICAL1, PLTP, ARL2, FBRS, DENND1C, SELENOW, KCNQ1DN, NUP188, RYR1, GP1BA, DNM1, KCNG2, TUBB3, RPL39L, FAM30A, CCND3,
DLEC1, SFRP1, QPRT, RHOH, RENBP, UBAP2L, KLF6, NELFA, PLEKHA4, P3H3, STARD3, PRSS53, NLRP2, RHBDF2, BCL7B, RNF24, DYNC1H1, DNAH7, LAX1, TBX6, SLC22A5, PYY, IRF7, SZT2, YEATS2,
MVP, CHRNA3, PAX8, PDLIM4, PAOX, SAP30BP, ITPR3, ZSCAN18, PSMD3, TAF15, CTSZ, TMEM140, POU2F2, CFAP70, SQSTM1, ZDHHC18, ANKLE2, MX2, SMG5, PPME1, ARL6IP4, CTDP1, RASGRP1, ITM2C, EFCAB6,
RAP1GAP, SIGIRR, TNC, PMM1, FAM124B, PDIA5, RDH8, P2RX4, TICAM1, TRAF3IP2, GALNT2, LIG1, ANKS1A, LRRN2, MADCAM1, MX1, TNIP2, BLTP2, GSN, LGALS9, ITGB7, RUVBL2, CYP2W1, HRAS, ACAT1,
TRO, SRPX, NFIC, PSMC4, ITPKC, CNIH3, POU5F1B, PRLR, ATF6B, UBR4, PAFAH1B3, ESPN, RASGRF1, LETM1, SERPINB6, NT5DC2, FLT4, CUEDC2, TMEM120B, MAPK3, HLA-C, AP2B1, TELO2, MORN1, EFEMP2,
CXCL14, FES, RTL8C, USP11, ALDH1A2, TSR3, KXD1, IL12RB2, FAM107A, TUBGCP2, LRRFIP1, CCKBR, PTDSS2, F2RL2, TUBB2A, ABTB2, PTPN1, APH1A, ATP13A2, CSNK1E, GP2, UCK2, POLR3D, DHTKD1, PLA2G4C,
SERPINB9, VPS16, ADGRE5, PAQR6, RNF126P1, DUSP10, NDUFS8, SPAG8, MYOF
